Thymopentin_A-172
Homo sapiens, Harmonizome dataset Tahoe Therapeutics Tahoe 100M Perturbation Atlas

Thymopentin perturbation in A-172 cell line (Tahoe Therapeutics)

Set type: drug perturbation
Association: gene-drug perturbation associations by differential expression of gene following drug perturbation
Measurement: gene expression by RNA-seq

Increased expression (100):
- ABCA1 (ATP binding cassette subfamily A member 1)
- TRIO (trio Rho guanine nucleotide exchange factor)
- AKT3 (AKT serine/threonine kinase 3)
- AUTS2 (activator of transcription and developmental regulator AUTS2)
- KCNMA1 (potassium calcium-activated channel subfamily M alpha 1)
- DLG1 (discs large MAGUK scaffold protein 1)
- SOD2 (superoxide dismutase 2)
- FNDC3B (fibronectin type III domain containing 3B)
- ZEB1 (zinc finger E-box binding homeobox 1)
- GBE1 (1,4-alpha-glucan branching enzyme 1)
- AHNAK (AHNAK nucleoprotein)
- BHLHE40 (basic helix-loop-helix family member e40)
- DYRK1A (dual specificity tyrosine phosphorylation regulated kinase 1A)
- ANKRD10 (ankyrin repeat domain 10)
- MSI2 (musashi RNA binding protein 2)
- TNFRSF10B (TNF receptor superfamily member 10b)
- CYLD (CYLD lysine 63 deubiquitinase)
- DENND5A (DENN domain containing 5A)
- NT5C2 (5'-nucleotidase, cytosolic II)
- DST (dystonin)
- CDH13 (cadherin 13)
- KLF7 (KLF transcription factor 7)
- SLC5A3 (solute carrier family 5 member 3)
- GLS2 (glutaminase 2)
- OGA (O-GlcNAcase)
- FMNL2 (formin like 2)
- ADAM17 (ADAM metallopeptidase domain 17)
- ATP13A3 (ATPase 13A3)
- WAC (WW domain containing adaptor with coiled-coil)
- KDM3A (lysine demethylase 3A)
- COPA (coat protein complex I subunit alpha)
- ERO1A (endoplasmic reticulum oxidoreductase 1 alpha)
- HELZ (helicase with zinc finger)
- APBB2 (amyloid beta precursor protein binding family B member 2)
- GULP1 (GULP PTB domain containing engulfment adaptor 1)
- NAMPT (nicotinamide phosphoribosyltransferase)
- ARL15 (ARF like GTPase 15)
- SSBP2 (single stranded DNA binding protein 2)
- MBNL2 (muscleblind like splicing regulator 2)
- ZMIZ1 (zinc finger MIZ-type containing 1)
- RICTOR (RPTOR independent companion of MTOR complex 2)
- TNIP1 (TNFAIP3 interacting protein 1)
- CD109 (CD109 molecule)
- HSPA5 (heat shock protein family A (Hsp70) member 5)
- TFG (trafficking from ER to golgi regulator)
- DIP2C (DIP2 acetate--CoA ligase C (putative))
- LCOR (ligand dependent nuclear receptor corepressor)
- ANKRD11 (ankyrin repeat domain 11)
- GPC6 (glypican 6)
- MARCHF6 (membrane associated ring-CH-type finger 6)
- ABTB2 (ankyrin repeat and BTB domain containing 2)
- KDM6A (lysine demethylase 6A)
- NAV2 (neuron navigator 2)
- USP9X (ubiquitin specific peptidase 9 X-linked)
- SBF2 (SET binding factor 2)
- YWHAQ (tyrosine 3-monooxygenase/tryptophan 5-monooxygenase activation protein theta)
- JAZF1 (JAZF zinc finger 1)
- FNIP1 (folliculin interacting protein 1)
- PCGF5 (polycomb group ring finger 5)
- DENND1A (DENN domain containing 1A)
- MYOF (myoferlin)
- MXI1 (MAX interactor 1, dimerization protein)
- FBN1 (fibrillin 1)
- SDK1 (sidekick cell adhesion molecule 1)
- TSC22D2 (TSC22 domain family member 2)
- YWHAG (tyrosine 3-monooxygenase/tryptophan 5-monooxygenase activation protein gamma)
- DTNA (dystrobrevin alpha)
- RREB1 (ras responsive element binding protein 1)
- MAP3K2 (mitogen-activated protein kinase kinase kinase 2)
- SEMA5A (semaphorin 5A)
- ZFP36L1 (ZFP36 like 1 zinc finger CCCH-type)
- WTAP (WT1 associated protein)
- NBAS (NBAS subunit of NRZ tethering complex)
- TNKS (tankyrase)
- FCHSD2 (FCH and double SH3 domains 2)
- FAM168A (family with sequence similarity 168 member A)
- ABI1 (abl interactor 1)
- TTC3 (tetratricopeptide repeat domain 3)
- ZFAND3 (zinc finger AN1-type containing 3)
- RTN4 (reticulon 4)
- RAB1A (RAB1A, member RAS oncogene family)
- CDC73 (cell division cycle 73)
- AFDN (afadin, adherens junction formation factor)
- PAN3 (poly(A) specific ribonuclease subunit PAN3)
- UBE2E1 (ubiquitin conjugating enzyme E2 E1)
- USP3 (ubiquitin specific peptidase 3)
- PIAS1 (protein inhibitor of activated STAT 1)
- PDE10A (phosphodiesterase 10A)
- RHOQ (ras homolog family member Q)
- ATP2C1 (ATPase secretory pathway Ca2+ transporting 1)
- USP12 (ubiquitin specific peptidase 12)
- AP3S1 (adaptor related protein complex 3 subunit sigma 1)
- FTH1 (ferritin heavy chain 1)
- CNNM2 (cyclin and CBS domain divalent metal cation transport mediator 2)
- MMP12 (matrix metallopeptidase 12)
- DDR2 (discoidin domain receptor tyrosine kinase 2)
- ZC3HAV1 (zinc finger CCCH-type containing, antiviral 1)
- MMAB (metabolism of cobalamin associated B)
- PDPK1 (3-phosphoinositide dependent protein kinase 1)
- DNAJC1 (DnaJ heat shock protein family (Hsp40) member C1)

Decreased expression (100):
GAPDH AKAP12 MT2A SPARC PLAT VIM DCBLD2 B2M TMSB10 CSTB CD44 S100A10 PODXL NDRG1 STC1 HSP90B1 NUCKS1 POTEF CENPF LMNA S100A6 HLA-B ERRFI1 LOX STAT1
PTMA COL1A2 SIPA1L3 CALM1 HLA-C ITGA2 RPS6 MYADM LDHA IFITM3 RPS2 RPS8 ITGB1 TPM4 LOC112694756 SERPINE1 RPL37A TPT1 ARL6IP1 MT1X RPS19 RPL12 CD99 S100A11 SVIL
EIF1 RRBP1 VDAC1 BPTF TIMP2 RPL36 IFIT3 SEPTIN7 HNRNPH1 IFITM1 TMSB4X P4HB TOP2A RPL26 PKM IFI16 TUBB4B ACTG1 COL3A1 WWTR1 S100A9 TAGLN2 SUCNR1 LGALS1 EIF2AK2
CAVIN1 RBM25 CTSB RPL28 CDH2 MX2 RPLP2 RPS24 IRF2BP2 AKAP9 ASPM CLU FSTL1 ACTR2 OSMR RPS3 MKI67 DPYSL2 CALR RPL23 TBCA ARHGEF10 RPL9 ADAR GNAS
